Gene set: glibenclamide-7202
Species: Homo sapiens
Database: Harmonizome dataset CMAP Signatures of Differentially Expressed Genes for Small Molecules
Set type: small molecule perturbation
Association: gene-small molecule associations by differential expression of gene following small molecule perturbation
Measurement: gene expression by microarray

Increased expression (99):
- ACBD4 (acyl-CoA binding domain containing 4)
- AGMAT (agmatinase (putative))
- ALK (ALK receptor tyrosine kinase)
- AMACR (alpha-methylacyl-CoA racemase)
- ARHGEF2 (Rho/Rac guanine nucleotide exchange factor 2)
- BICDL1 (BICD family like cargo adaptor 1)
- BLTP1 (bridge-like lipid transfer protein family member 1)
- CACNB1 (calcium voltage-gated channel auxiliary subunit beta 1)
- CD7 (CD7 molecule)
- CD82 (CD82 molecule)
- CNTNAP2 (contactin associated protein 2)
- CRYGC (crystallin gamma C)
- CTNS (cystinosin, lysosomal cystine transporter)
- CXCL8 (C-X-C motif chemokine ligand 8)
- DCAF1 (DDB1 and CUL4 associated factor 1)
- DIMT1 (DIM1 rRNA methyltransferase and ribosome maturation factor)
- DLGAP4 (DLG associated protein 4)
- DLX4 (distal-less homeobox 4)
- DPYS (dihydropyrimidinase)
- EAF2 (ELL associated factor 2)
- ELL2 (elongation factor for RNA polymerase II 2)
- EN2 (engrailed homeobox 2)
- EXO5 (exonuclease 5)
- FAABTP (fatty acid amide binding transmembrane protein)
- FGFR3 (fibroblast growth factor receptor 3)
- FRMD4B (FERM domain containing 4B)
- GABRA1 (gamma-aminobutyric acid type A receptor subunit alpha1)
- GM2A (ganglioside GM2 activator)
- GPR137 (G protein-coupled receptor 137)
- GSTP1 (glutathione S-transferase pi 1)
- H2BC15 (H2B clustered histone 15)
- H3C11 (H3 clustered histone 11)
- HFE (homeostatic iron regulator)
- HLCS (holocarboxylase synthetase)
- HR (HR lysine demethylase and nuclear receptor corepressor)
- HTR1D (5-hydroxytryptamine receptor 1D)
- HTR1E (5-hydroxytryptamine receptor 1E)
- HTR7 (5-hydroxytryptamine receptor 7)
- IAPP (islet amyloid polypeptide)
- IGHA1 (immunoglobulin heavy constant alpha 1)
- IGLJ3 (immunoglobulin lambda joining 3)
- IL12B (interleukin 12B)
- KCNJ1 (potassium inwardly rectifying channel subfamily J member 1)
- KDM4C (lysine demethylase 4C)
- KIF25 (kinesin family member 25)
- KIR2DL3 (killer cell immunoglobulin like receptor, two Ig domains and long cytoplasmic tail 3)
- KRT6B (keratin 6B)
- LAIR2 (leukocyte associated immunoglobulin like receptor 2)
- LILRB2 (leukocyte immunoglobulin like receptor B2)
- LIN7A (lin-7 cell polarity scaffold A)
- LY86 (lymphocyte antigen 86)
- MAPK7 (mitogen-activated protein kinase 7)
- MARK4 (microtubule affinity regulating kinase 4)
- MDM2 (MDM2 proto-oncogene)
- MTA1 (metastasis associated 1)
- MTA2 (metastasis associated 1 family member 2)
- MVP (major vault protein)
- NBL1 (NBL1, DAN family BMP antagonist)
- NDUFA2 (NADH:ubiquinone oxidoreductase subunit A2)
- NPVF (neuropeptide VF precursor)
- NTRK1 (neurotrophic receptor tyrosine kinase 1)
- OR7E47P (olfactory receptor family 7 subfamily E member 47 pseudogene)
- OTUD4 (OTU deubiquitinase 4)
- PGAP3 (post-GPI attachment to proteins phospholipase 3)
- PIM1 (Pim-1 proto-oncogene, serine/threonine kinase)
- POM121 (POM121 transmembrane nucleoporin)
- PPM1F (protein phosphatase, Mg2+/Mn2+ dependent 1F)
- PPP2R1B (protein phosphatase 2 scaffold subunit Abeta)
- PRB1 (proline rich protein BstNI subfamily 1)
- PRKAR1B (protein kinase cAMP-dependent type I regulatory subunit beta)
- PRKCA (protein kinase C alpha)
- PRR16 (proline rich 16)
- PTGIR (prostaglandin I2 receptor)
- PTPRA (protein tyrosine phosphatase receptor type A)
- PVR (PVR cell adhesion molecule)
- RBM3 (RNA binding motif protein 3)
- RCAN1 (regulator of calcineurin 1)
- RNF170 (ring finger protein 170)
- RUNX1 (RUNX family transcription factor 1)
- S100A8 (S100 calcium binding protein A8)
- SERHL2 (serine hydrolase like 2)
- SLC25A30 (solute carrier family 25 member 30)
- SND1-IT1 (SND1 intronic transcript 1)
- SPTBN4 (spectrin beta, non-erythrocytic 4)
- SRC (SRC proto-oncogene, non-receptor tyrosine kinase)
- SSPN (sarcospan)
- SYCE1L (synaptonemal complex central element protein 1 like)
- TAF1C (TATA-box binding protein associated factor, RNA polymerase I subunit C)
- TBX10 (T-box transcription factor 10)
- THAP3 (THAP domain containing 3)
- THRB (thyroid hormone receptor beta)
- TIMM8A (translocase of inner mitochondrial membrane 8A)
- TMEM212 (transmembrane protein 212)
- TUBA3C (tubulin alpha 3c)
- USP34 (ubiquitin specific peptidase 34)
- WIZ (WIZ zinc finger)
- ZBTB7A (zinc finger and BTB domain containing 7A)
- ZMIZ2 (zinc finger MIZ-type containing 2)
- ZXDB (zinc finger X-linked duplicated B)

Decreased expression (98):
- ABCG1 (ATP binding cassette subfamily G member 1)
- ARID3A (AT-rich interaction domain 3A)
- BCL9 (BCL9 transcription coactivator)
- BICRA (BRD4 interacting chromatin remodeling complex associated protein)
- C10orf88 (chromosome 10 open reading frame 88)
- C14orf132 (chromosome 14 open reading frame 132)
- C1orf159 (chromosome 1 open reading frame 159)
- C9orf40 (chromosome 9 open reading frame 40)
- CALCOCO1 (calcium binding and coiled-coil domain 1)
- CAMKMT (calmodulin-lysine N-methyltransferase)
- CAMTA2 (calmodulin binding transcription activator 2)
- CBX4 (chromobox 4)
- CD302 (CD302 molecule)
- CEBPA (CCAAT enhancer binding protein alpha)
- CEP131 (centrosomal protein 131)
- CIDEC (cell death inducing DFFA like effector c)
- CLN6 (CLN6 transmembrane ER protein)
- CNKSR1 (connector enhancer of kinase suppressor of Ras 1)
- CPPED1 (calcineurin like phosphoesterase domain containing 1)
- CWC25 (CWC25 spliceosome associated protein)
- DLEU2 (deleted in lymphocytic leukemia 2)
- DNAJC12 (DnaJ heat shock protein family (Hsp40) member C12)
- DNAJC17 (DnaJ heat shock protein family (Hsp40) member C17)
- DNM1 (dynamin 1)
- EGR3 (early growth response 3)
- ELOVL4 (ELOVL fatty acid elongase 4)
- EPHA2 (EPH receptor A2)
- ERCC4 (ERCC excision repair 4, endonuclease catalytic subunit)
- ERO1A (endoplasmic reticulum oxidoreductase 1 alpha)
- EVPL (envoplakin)
- FBXW7 (F-box and WD repeat domain containing 7)
- GAB2 (GRB2 associated binding protein 2)
- GBF1 (golgi brefeldin A resistant guanine nucleotide exchange factor 1)
- GLS2 (glutaminase 2)
- GMPPA (GDP-mannose pyrophosphorylase A)
- H2BC17 (H2B clustered histone 17)
- INPP5E (inositol polyphosphate-5-phosphatase E)
- IPPK (inositol-pentakisphosphate 2-kinase)
- KLHL2 (kelch like family member 2)
- LGALS3BP (galectin 3 binding protein)
- LNPEP (leucyl and cystinyl aminopeptidase)
- MAMLD1 (mastermind like domain containing 1)
- MANBA (mannosidase beta)
- MAP4K3 (mitogen-activated protein kinase kinase kinase kinase 3)
- MAST3 (microtubule associated serine/threonine kinase 3)
- MGAT1 (alpha-1,3-mannosyl-glycoprotein 2-beta-N-acetylglucosaminyltransferase)
- MKS1 (MKS transition zone complex subunit 1)
- MMP15 (matrix metallopeptidase 15)
- MNS1 (meiosis specific nuclear structural 1)
- MOGS (mannosyl-oligosaccharide glucosidase)
- MORC3 (MORC family CW-type zinc finger 3)
- MOSPD3 (motile sperm domain containing 3)
- MRPL52 (mitochondrial ribosomal protein L52)
- MTHFSD (methenyltetrahydrofolate synthetase domain containing)
- MTR (5-methyltetrahydrofolate-homocysteine methyltransferase)
- MYL5 (myosin light chain 5)
- NBAS (NBAS subunit of NRZ tethering complex)
- NPIPB15 (nuclear pore complex interacting protein family member B15)
- NUP62CL (nucleoporin 62 C-terminal like)
- PARD6A (par-6 family cell polarity regulator alpha)
- PARG (poly(ADP-ribose) glycohydrolase)
- PC (pyruvate carboxylase)
- PIP5K1C (phosphatidylinositol-4-phosphate 5-kinase type 1 gamma)
- POLH (DNA polymerase eta)
- POLI (DNA polymerase iota)
- PRRG1 (proline rich and Gla domain 1)
- RAPGEFL1 (Rap guanine nucleotide exchange factor like 1)
- RBL1 (RB transcriptional corepressor like 1)
- RETREG3 (reticulophagy regulator family member 3)
- SAMHD1 (SAM and HD domain containing deoxynucleoside triphosphate triphosphohydrolase 1)
- SAV1 (salvador family WW domain containing protein 1)
- SERPINA3 (serpin family A member 3)
- SH2B3 (SH2B adaptor protein 3)
- SLC12A9 (solute carrier family 12 member 9)
- SLC17A5 (solute carrier family 17 member 5)
- SLC25A23 (solute carrier family 25 member 23)
- SLC35C1 (solute carrier family 35 member C1)
- SLC8B1 (solute carrier family 8 member B1)
- SNHG3 (small nucleolar RNA host gene 3)
- SPIDR (scaffold protein involved in DNA repair)
- SUGP1 (SURP and G-patch domain containing 1)
- TET3 (tet methylcytosine dioxygenase 3)
- TIMP2 (TIMP metallopeptidase inhibitor 2)
- TMEM62 (transmembrane protein 62)
- TMUB2 (transmembrane and ubiquitin like domain containing 2)
- TNK1 (tyrosine kinase non receptor 1)
- TNRC6B (trinucleotide repeat containing adaptor 6B)
- UAP1L1 (UDP-N-acetylglucosamine pyrophosphorylase 1 like 1)
- URB2 (URB2 ribosome biogenesis homolog)
- ZBTB39 (zinc finger and BTB domain containing 39)
- ZNF219 (zinc finger protein 219)
- ZNF23 (zinc finger protein 23)
- ZNF573 (zinc finger protein 573)
- ZNF675 (zinc finger protein 675)
- ZNF767P (zinc finger family member 767, pseudogene)
- ZNF8 (zinc finger protein 8)
- ZNF813 (zinc finger protein 813)
- ZXDC (ZXD family zinc finger C)
